ETC-206_A498
Homo sapiens, Harmonizome dataset Tahoe Therapeutics Tahoe 100M Perturbation Atlas

ETC-206 perturbation in A498 cell line (Tahoe Therapeutics)

Set type: drug perturbation
Association: gene-drug perturbation associations by differential expression of gene following drug perturbation
Measurement: gene expression by RNA-seq

Increased expression (100):
ASPH, HSP90AA1, HSP90AB1, PLOD2, HSPD1, PDLIM5, EXT1, SMAD3, HIVEP2, KYNU, MYH9, CD44, AHNAK, ZSWIM6, NRP2, INTS6, EIF4A1, TLE4, POTEF, VCL, RPS4X, CRIM1, CALR, MYOF, PAX8,
EEF2, FTH1, TUT7, SPTBN1, HSPA5, APP, DOCK5, IMMP2L, NRIP1, ACTG1, PALM2AKAP2, VPS13B, CENPF, SP100, MX1, FHL2, NAV2, SHB, DCBLD2, PBX1, RDH10, HERC4, COPA, PTPRJ, HSPA8,
RND3, GFPT1, TFPI, CCT6A, IFI44L, JAK1, LHFPL2, CCT5, SRGAP1, PUM3, AKAP9, SLC4A4, APLP2, EIF4G2, ASCC3, EXOC4, HSP90B1, SRRM2, HNRNPA2B1, ANXA5, LYST, EIF5AL1, LOC102724023, ENAH, GOLGB1,
CA12, N4BP2L2, FAM20C, MACF1, ST3GAL1, DHRS3, SEMA4A, ANXA1, CLIP1, UBE2D3, USP47, USO1, MB21D2, NPM1, ELOVL5, ADAR, HDAC9, EPAS1, TGFBR1, NIBAN1, KIRREL3, GPC5, COPB1, MBNL1, HUWE1

Decreased expression (100):
IGFBP3 NDRG1 VIM PTMA FTL ABCA1 SPARC P3H2 GLS2 SCD CTSD RPL37A RTN4 ZC3HAV1 FN1 RPS6 HLA-B RPL37 TRIO B2M RPS13 RPS17 RPS27A SOD2 RPL23
RPL35A RPS24 CP WSB1 RPS27 NR3C1 PKM ARHGAP26 RUNX1 AP2B1 TMSB10 RPL31 GGNBP2 CD82 GPC6 MAP3K2 ANKIB1 OSBPL3 TRIM56 IFIT2 JMJD1C DIAPH3 SERPINE1 ANKRD10 CPEB2
OXR1 KLF7 RPS12 ZFAND3 TGFBI BIRC6 SBF2 AKT3 TNFRSF10B TANC2 EML4 AGAP1 MAP1B NUFIP2 CDCP1 UBE2D2 PALS2 RPL26 RPS5 MMP7 FSCN1 TPT1 RRM2 RNF220 ATP1B1
ZMYND8 SPAG9 APOL1 PGK1 HLA-A AKR1B1 RPS29 NAP1L1 P4HA2 EFNA5 RPS21 SMURF1 ANKRD33B RAB1A KMT2E POM121 VMP1 ANXA4 WDFY3 RPS14 PAG1 RALA RPS20 RPS19 SCAF11
